Gene set: BRD-K20331065
Species: Homo sapiens
Database: Harmonizome dataset LINCS L1000 CMAP Chemical Perturbation Consensus Signatures
Set type: small molecule perturbation
Association: gene-small molecule associations by differential expression of gene following small molecule perturbation
Measurement: gene expression by L1000 assay

Increased expression (214):
SRD5A1, GADD45B, SPAG7, ZNF668, HSP90B2P, PARVB, SH3BP4, STK25, ITGB5, DUSP22, APBA3, FLOT1, TMEM132A, PDHX, MAP3K11, PLAG1, ENO3, TBC1D4, ELOA, THAP4, MIER2, KLC1, ESRRA, CENPB, NUP62,
ZNRD2, ACTN3, UNC13B, SMARCAL1, FAF1, ZNF710, FSTL1, NBR1, LPO, HDGF, ITGB1, ZBTB18, ZBTB22, VOPP1, ENG, PITX2, CYB5R2, SCO2, ARHGAP26, AGFG1, AGPAT1, ARHGAP45, FGFR4, CUL3, IFITM2,
FBXL18, TJP2, COPS7B, UBAC1, GSK3A, C2, DDR1, DDIT3, RAB17, PLA2G6, CFP, NFE2L3, TMCO6, EPRS1, SMPDL3B, KBTBD4, PPME1, POGK, MED16, RNF8, CSNK1G2, ZNF638, IL32, CD93, WDR18,
DEPP1, HDLBP, RAB35, IFITM3, JADE1, KIF2C, TMEM131L, SF3B2, RIMBP2, RPS6KC1, CBR1, RBCK1, TBC1D8, CFTR, ZNF263, ETV4, CD151, SAC3D1, MICU1, CCNF, BMP6, C11orf68, E4F1, CEP55, RNF44,
PLEKHJ1, MMRN1, POLR2E, PRC1, MEX3D, PAN2, NDUFS2, FAM20B, ITGB2, PCSK7, TNFRSF1B, POLRMT, TYMP, WDR59, TRAPPC12, PSIP1, CACNA2D2, PLAA, PFKM, PNPLA6, IL23A, PPM1G, TGM2, ALG12, CYP26A1,
SPANXD, ZNHIT2, HOXB5, PLXND1, PRKCI, PSME3, SBNO2, AOAH, SRPK1, HDAC5, SMCO4, MED13L, FXR1, KCMF1, ARAP1, RAB1B, RAPGEF5, SF3A2, DGKZ, EIF4B, CLPB, ZFAND3, RIC8A, NAV3, DRAM1,
OTUD4, ROGDI, TRHDE, HDAC9, CRLF2, SLCO1B3, DIAPH2, TBC1D17, SLC7A2, TROAP, WNT10B, H2BC14, PTTG1IP, ZNF580, CYP3A7, SH3TC1, ARIH1, MAP3K4, PPM1F, ZYX, DUSP6, ESRP2, PHF3, MAPK8IP1, ABCA3,
EBI3, FGF18, TFAP2A, FOXH1, TUBB1, RBFOX2, INTS1, CCL4, FEZ2, FNDC11, FKBP10, FOLH1B, PLPP2, CAVIN1, CBS, PIP5K1C, GRPR, PTPN4, CACNB3, KCNC4, SLC22A3, SATB1, LMNA, DOK2, PTPRA,
SLC22A1, MOGS, DNAH9, RANBP2, KLKB1, S100A9, CCN2, MYRIP, PA2G4, EHBP1L1, AP2A2, DAZAP1, CYP3A43, TM4SF1

Decreased expression (232):
ZNF14, ZNF430, ZNF226, TRIM9, ZNF432, CCR6, SPATA7, ZKSCAN7, MATN2, EPS8, IGSF9B, PCDH9, EIF1B, HEY1, PLCXD1, PTN, NPIPB3, GEMIN2, CERS6, CBFA2T3, GPM6B, FCRL2, ACTR10, PPIC, DCTPP1,
BEND5, ADGRL3, CGRRF1, SPP1, MUC2, IFT57, ZNF107, CTLA4, CRYZ, POM121L9P, PDCL, HDAC4, HS3ST1, FLRT1, ZNF224, BCAS1, FCMR, RBBP5, GPM6A, DGKG, VPS35, CENPX, ZNF362, ATP6V1G1, BAMBI,
KLHL28, GRM1, INSL5, NRXN1, FZD1, MEGF8, RFPL3, ZNF529, H2AC25, MIR9-1HG, NME1, ORC6, CITED1, PPARD, LSAMP, SEC61G, DAZAP2, ZC2HC1A, CRB1, ZBTB44, SEC61A2, ADTRP, ZNF273, ATP1A2, RNFT1,
ZNF493, CPA3, IFT52, SNRPN, PHYH, RASGRP2, ATP5F1E, UPP1, SEMA6A, RGS20, DZIP1, WSB1, OR7E24, CCNG2, RPP14, TFF1, PAX5, ZNF701, SCN1A, ZNF136, CCZ1B, ZNF117, FKBP4, ZCCHC4, TSPAN31,
PNMA1, ZNF91, PHC3, FGF9, MFSD11, SYNDIG1, RALYL, COL4A4, STX7, ZFP30, ZNF264, DLX5, CHCHD2, YIPF6, KCNK1, ABCC3, TMEM165, FCF1, MYO16, ZNF426, TTC9, TSFM, CEP43, EDEM2, POLR2J,
MRS2, LAMTOR5, LEP, ABHD18, POLR2J4, NEDD8, METTL5, LSM2, BAALC, PPP1R12B, UTP11, CLUHP3, CCDC30, PARD6A, EDNRA, CYP27B1, SDHB, PIGC, MRPL13, CHST5, BBOF1, SNRPD1, CSRNP3, AFF2, HIGD1A,
RPL38, EIF2S1, TENT5A, TAF1A, CRLF3, B4GALNT1, TPH1, NTAQ1, SCRG1, DIP2A, SLC25A5, DPH5, TPMT, FLRT3, ARL14, IL18, MATCAP2, NUDT11, ZNF345, MTF2, PKD1L1-AS1, BLTP2, FAABTP, MAGOHB, MT1F,
CEP15, ZNF44, USP14, ITPR1, GABPB1, ITM2A, CDH10, S100B, TMF1, PROS1, TMEM50B, MIR124-1HG, EXOG, GGT5, SMCHD1, MRPS7, ODR4, DECR1, ZNF506, ZNF248, NFIB, PHACTR4, ZNF222, ZNF510, LYRM2,
COQ10B, MRPL52, COQ3, AKIRIN1, ARPC3, EP300, COMMD8, ZNF484, THAP1, FOXG1, MAGOH, ADAM28, IL33, PLP1, ARL2BP, ZNF629, CD40LG, H2BC12, DCAF13, RHEBP1, FMO1, KLF4, TRANK1, RAB40B, SNIP1,
EN2, ANAPC10, PROCR, ZNF551, BCO1, SMIM14, SEMA4G
